Gene list: Dnmt1 Cortex knockout GSE58261
Species: Mus musculus
Database: Enrichr library RNA-Seq Disease Gene and Drug Signatures from GEO
Study: GSE58261
Set type: genes differentially expressed between conditions of a GEO RNA-seq study
Resource: http://www.ncbi.nlm.nih.gov/geo/

Up-regulated or higher (498):
Tomm20, Rps2-ps10, Nsf, Kif5a, Nrip3, Grin2b, Adcy9, Bcl11a, Sptan1, Actg1, Atp1b1, Islr2, Cirbp, Sowaha, Elmod1, Dgkz, Tmem179, Selenop, Prrc2b, Fmo1, Gpt2, Gpx4, Vsnl1, Calm3, Zwint,
Arhgef4, Ncdn, 2900026A02Rik, Apba1, Vdac1, Dync1i1, Fam163b, Scg5, Nrgn, Tspan7, Aak1, Slc17a7, Prrt2, Dkk3, Abi1, GM15662, Agap2, Rere, Gpm6a, Chd9, Tollip, Adora1, Zmynd8, Spin1, Snph,
Grk3, Gm17131, B4galnt4, Ipo9, Plec, Rbfox2, Kif24, Adgrl1, Adgrb3, Crym, Pcdhga8, Eef2k, Nedd4l, Pde2a, Syt5, Zbtb18, Ubr3, Gng7, GM9864, Adgrb1, Ptprs, Rps15a, Pebp1, Ppp2r1a, Epn1,
Arl6ip1, Sv2b, Herc1, Wasf1, Arhgef18, Nfix, Chst2, Sulf2, Serinc3, Tfrc, Dclk1, Dock3, Sgip1, Mtmr3, Calm1, Gm45038, Rasgef1a, Nav3, B3gat1, Camk4, Lmtk3, Clstn1, Kcnq5, Gm2011, Trim9,
Eml2, Spock1, Nopchap1, Gapdh, Dapk1, Guf1, Ksr1, Fth1, Cnih2, Hrk, Cfl1, Rasgrf1, Nell2, Fam131a, Rps13, Ncald, Patj, Itm2c, Lars2, Ahi1, Dctn2, Nudcd3, Gde1, Shisa7, Sub1,
Begain, Eif4b, Cox8a, Erdr1x, Gm42669, Rasal1, Itm2b, Srsf5, Leng8, Ccdc141, Add2, Brsk2, Sdk2, Adap1, Galnt16, Rab6b, Agap3, Aldoa, Prkcg, Igfbp3, Sphkap, Cxadr, B2m, Slc25a22, Slc38a6,
Rph3a, Rbm3, Wbp2, Hpca, Zfp706, Lrrc8d, Tom1l2, Klhdc3, Rnps1-ps, Gas7, Slc1a3, Fkbp5, Sncb, Ids, Txnip, Pfn2, Fam171b, Snap25, Fkbp8, Cst3, Atp2b4, Brinp2, Arnt2, Ttyh3, Zcchc18,
Slc2a1, Samd14, Trank1, Eif4h, Arpc2, Stx1b, Cdk16, Lmo4, Fam107a, Chd3, Gna11, GM10040, Garnl3, Svop, Ppp1r2, Slc60a1, Gm6641, Bclaf1, Syne1, Syngap1, Tspoap1, Rbm5, Adgrb2, Pnpt1, Celf3,
Cacnb4, Kifc2, Plxna1, Vamp2, Baiap2, Os9, Syngr1, Actr3b, Camk2a, Ttr, Tmsb4x, Tiam1, Mef2c, Celf5, AC149090, Psd, Phyhip, Tef, Stxbp1, Fam81a, Phactr1, Dlg4, Creg2, Psap, Cds2,
Adam23, Ywhag, Gabra5, Ap2m1, Camk2b, Tubb3, Tulp4, Atp11b, Pip5k1c, Sesn1, Atp6v0e2, Nucks1, Sirpa, Stmn1, Uty, Rpl29, Ykt6, Spon1, Kif5c, Hmga1b, Pgm2l1, Extl3, Ezr, Pkia, Ndrg2,
Atp6v1b2, Gm7336, Mpped1, Pgbd5, Sf3b1, Uchl1, Flna, Ctnnb1, Scn2a, Mvb12b, Bsn, Nsg2, Iqsec2, Rapgef2, Col6a1, Gap43, Eid1, Ip6k1, Amph, Dpysl3, Ppm1e, Wnk2, Mllt11, Plk2, Rbfox3,
Kcnq3, Dcaf7, Gria1, Gm10600, Phf24, Gm17132, C4b, Tusc3, Hlf, Arglu1, Arhgap21, Dctn1, Psd3, Dnm1, Cacna1h, Palm, Ppp1r12b, Kcnab2, Sult4a1, Zbtb16, H2-D1, Ints6l, Fbxl16, Slc2a3, Pik3r1,
Ctsb, Chn1, Cbl, Wsb2, Ptms, Prnp, Ppp3r1, Hpcal4, Gm28661, Basp1, Nucleolin, Ywhah, Ppia, Herc3, Cyrib, Rsrp1, Gria2, Arf3, Atp6v0a1, Cdc42bpb, Dctn5, Pafah1b1, Scg3, Mef2d, Grin1,
Syt7, Nsg1, Icam5, Ctnna2, Slco1a6, Cry2, Lrp1, B3galt2, Plppr4, Atp6v1a, Rtn1, Mapk1, Atp6v1e1, Tuba1a, Slc8a2, C1qtnf4, Matk, Wdr13, Ptk2b, Sez6, Timp3, Caln1, Tub, Cpe, Arfip2,
Tmem132a, Ndrg4, Apbb1, Dlg2, Acvr1b, Strn4, Dclk2, Igfbp4, Wdr6, Ccn3, Ctxn1, Irs2, Nisch, Slc6a17, Ppp2r5a, Adcy1, Tmem181b-ps, Tnik, Gfap, Snhg11, Gm42927, Stmn3, Sh3bp1, Sprn, Arhgap44,
Slc6a11, Clcn4, Stum, Dpysl5, Pitpnm2, Pdzd2, Ywhaz, Rpl3, Gm29216, Cnksr2, Ndrg3, Klc1, Lmo7, Clec16a, Clvs1, Sec14l1, Gpr162, Camk2g, Stmn2, Atp2b1, Timp2, Lrrc58, Sdc3, Arf1, Mctp1,
Pink1, Rhob, Cdc42se2, Klf9, Kalrn, Wipf3, Eif2s3y, Pou6f1, Hivep2, Mrtfa, Atp1a1, Nrxn2, Ahcyl1, Cenpb, Gm21092, Kdm5d, Podxl2, Tshz2, Calm2, Rab3a, Apc, Tsc22d3, Atp6v0c-ps2, Tubb2a, Ctnnd2,
Atp6-ps, Crmp1, Ermard, Zfp46, Pbx1, Prkce, Ywhae, Syt16, Cplx2, Pkm, Rps3a2, Gm16570, Fry, Atp5f1a, Zfp575, Scn3b, Arhgap32, Glul, H3f3b, AC152063, Plxna2, Celf2, Wdr31, Syt13, Noct,
Nptx1, Ddx3y, Snrpn, Gng2, Brd2, Sqstm1, 6820431F20Rik, Slc20a2, Abr, Dpp10, Rab6a, Ndst1, Pcsk2, Abhd2, Deaf1, Pfkm, Rab3gap1, Dlgap1, Mertk, D430019H16Rik, Stx1a, Grik5, Thra, Rtn3, Ppp1r1b,
Slc7a5, Ubb, Serpine2, Nsmf, Akr1a1, Ajm1, Zranb2, Zbtb20, H2-T27, Gabrb3, Camkv, Tcf25, Prkcb, Kcnt1, Serinc1, Prickle2, Gpcpd1, Pcsk1n, Ptprn2, Cbarp, Ctsd, Syt1, Camk1d

Down-regulated or lower (494):
Dnaaf9, 5031439G07Rik, Jcad, Abat, Abca2, Acly, Acsl6, Adamts4, Adarb1, Adcy5, Add1, Aff4, Ago3, AI593442, Akap9, Alcam, Amd1, Ank2, Ank3, Ankrd40, Apln, Aplp1, Aplp2, Apoe, App,
Aqp4, Arc, Arf4, Arhgap33, Arhgap35, Arhgap5, Arhgef10, Arl5a, Arpc1b, Arpp19, Atp1a2, Atp1a3, Atp1b2, Atp2a2, Atp2b2, Atp2c1, Atp6v0c, Bace1, Bcan, Bcas1, Bin1, Birc6, Bsg, Bzw1, Cacna2d1,
Cadm2, Calr, Camk2n1, Canx, Caprin1, Cbx5, Ccni, Ccp110, Cd81, Cdc50a, Cdkl5, Cemip2, Cers2, Chpt1, Chtop, Cilk1, Clasp2, Cldn11, Clic4, Clstn3, Cltc, Cnp, Cnr1, Cntn2, Cntnap1,
Cntnap5a, Cpd, Cspg5, Csrp1, Cttnbp2, Cx3cl1, Cxcl12, Cyb5b, Cyp51, D430041D05Rik, Dbndd2, Ddr1, Ddx3x, Ddx6, Degs1, Dennd5a, Desi1, Dgkb, Dhcr24, Dio2, Dip2a, Disp2, Dmtn, Dnaja1, Dnajb5,
Dner, Dnmt1, Dock10, Dpysl2, Dst, Dync1h1, Dync1li2, Dynll1, Dynll2, Eef1a2, Eef1g, Efnb3, Egr1, Eif2s3x, Eif4g1, Eif4g2, Elavl3, Eln, Elovl6, Elovl7, Eml1, Eno1, Enpp2, Enpp6, Epb41l2,
Ephb1, Epm2aip1, Eps15, Erbb4, Erbin, Ermn, Etnk1, Fa2h, Fads2, Fam120a, Far1, Fasn, Fat3, Fdps, Fem1b, Fkbp1a, Fnbp1, Frmd4a, Frrs1l, G3bp2, Gab1, Gabra1, Gabrb2, Gad1, Gad2,
Gbf1, Ghitm, Gja1, Gjc2, Gjc3, Gltp, Gm10359, Gm12671, Gm13841, GM15440, Mtrnr2l7, Gm26992, Gm5641, Gm8210, Gmfb, Gna12, Gnas, Gng12, Golga7, Gpm6b, Gpr155, Gpr17, Gpr26, Gpr37, Gprasp1,
Gria4, Grm5, Gsn, Hba-a2, Hbb-bs, Hdlbp, Hipk2, Hmga1, Hmgcr, Hmgcs1, Hnrnpa2b1, Hnrnpc, Hnrnph1, Homer1, Hook3, Hr, Hsp90aa1, Hsp90ab1, Hsp90b1, Hspa12a, Hspa4, Hspa4l, Hspa5, Hspa8, Hspd1,
Hsph1, Huwe1, Hyou1, Idh1, Idi1, Igf2, Igfbp5, Inf2, Inpp5f, Inppl1, Insig1, Ipo7, Itgb1, Itgb8, Itpr1, Kank1, Kcna6, Kcnb1, Kcnc1, Kcnc2, Kcnj10, Kcnj3, Kcnv1, Kdm5c, Kidins220,
Kif1b, Kif21a, Kif5b, Klhl2, Klhl5, Kndc1, Kpna1, Kpnb1, Lamp1, Lasp1, Ldlr, Lgi3, Llgl1, Aatk, Lpar1, Lpgat1, Lrrn1, Lsamp, Luzp2, Mag, Magi1, Mal, Man1a, Man1a2, Man2a2,
Map1a, Map1b, Map2, Map4, Map4k4, Map6d1, Map7d1, Marcks, Mbp, Mcam, Mfap3l, Mical2, Mical3, Micall1, Mink1, Mlc1, Mlec, Mmd, Mmp17, Mobp, Mog, Mpdz, Mpp2, Msl1, Msmo1,
mt-Co1, mt-Co2, mt-Co3, mt-Cytb, mt-Nd1, mt-Nd2, mt-Nd3, mt-Nd4, mt-Nd4l, mt-Nd5, mt-Nd6, Mtss2, Myo18a, Myo5a, Myo9a, Myrf, Ncan, Nectin3, Nedd4, Nefm, Neo1, Nfasc, Nfic, Nlgn3, Nlk,
Nomo1, Npepps, Nptxr, Ca2, Nr3c1, Nr4a2, Nrdc, Nrsn1, Ntrk2, Nudt4, Ogdh, Olfm1, Olig1, Osbpl1a, Otud7b, Oxct1, Oxr1, Pacs2, Pak5, Pank3, Paqr8, Parvb, Pcdh17, Pcdh7, Pcdh9,
Pcdhgc5, Pclo, Pcyt2, Pdgfra, Pdia3, Pdia6, Pdk1, Pdxk, Pea15a, Penk, Pgk1, Phldb1, Phlpp1, Phyhipl, Pkp4, Plcb1, Plcxd2, Pld3, Plekha1, Plekhb1, Plekhh1, Pllp, Plp1, Plpp3, Plxnb3,
Plxnd1, Ppp1cb, Ppp1r12a, Ppp1r16b, Prdx6, Prr18, Prrc2c, Ptn, Ptp4a1, Ptpn4, Ptprd, Ptprf, Ptprg, Ptprz1, Qki, R3hdm1, Rab3c, Ralgds, Rap1a, Rap2a, Rcan2, Rdx, Reep3, Reep5, Reln,
Reps2, Rgs4, Rgs5, Rgs7bp, Rims4, Rnd2, Rnf112, Rnf122, Rnf13, Rnps1, Rock2, Rps13-ps1, Rps2, Rps3a1, Rps6ka3, S1pr1, Sbno1, Scd1, Scd2, Scg2, Scn2b, Scube1, Secisbp2l, Sel1l, Selenoi,
Sema4d, Sema6a, Sema7a, Setd7, Sfpq, Sh3gl3, Sh3glb1, Shisa4, Sirt2, Slc12a2, Slc16a1, Slc16a7, Slc1a2, Slc22a23, Slc38a2, Slc39a10, Slc44a1, Slc4a4, Slc6a1, Slc6a8, Slco1c1, Slit2, Smg1, Smim13, Snx27,
Sorl1, Sort1, Sox10, Sox8, Spag9, Sparc, Sparcl1, Specc1, Spred1, Sptbn1, Sptbn2, Sqle, Srebf2, Stip1, Strn, Sv2a, Syp, Syt11, Taldo1, Tcaf1, Tcp1, Tecr, Thsd7a, Tjp1, Tmeff2,
Tmem278, Tmem33, Tmem44, Tmem47, Tmem50b, Tnks2, Tnr, Tns3, Tppp, Tra2a, Trf, Trp53bp1, Trp53inp2, Tsc2, Tspan2, Ttbk2, Ttc3, Ttll7, Tuba4a, Tubb4a, Tubb4b, Tyro3, Ubl3, Ubr4, Ugt8a,
Uhmk1, Unc13a, Unc5b, Unc80, Usp31, Usp32, Usp9x, Utrn, Vcp, Vldlr, Vps37a, Wdfy1, Wnk1, Ypel2, Ywhaq, Zdhhc9, Zeb2, Zfp365, Zmat3
